Organism: Homo sapiens
Source: Enrichr library LINCS L1000 Chem Pert
Set type: genes differentially expressed after treatment with a drug or compound
Resource: https://clue.io/

Up-regulated or higher (11):
- ADAMTSL3 (ADAMTS like 3)
- ADCY2 (adenylate cyclase 2)
- ADSL (adenylosuccinate lyase)
- ARHGAP28 (Rho GTPase activating protein 28)
- DBP (D-box binding PAR bZIP transcription factor)
- DDB2 (damage specific DNA binding protein 2)
- INPP4B (inositol polyphosphate-4-phosphatase type II B)
- KCNK1 (potassium two pore domain channel subfamily K member 1)
- LHCGR (luteinizing hormone/choriogonadotropin receptor)
- MFSD1 (major facilitator superfamily domain containing 1)
- VPS50 (VPS50 subunit of EARP/GARPII complex)

Down-regulated or lower (12):
- ADAMTS7 (ADAM metallopeptidase with thrombospondin type 1 motif 7)
- AKT1 (AKT serine/threonine kinase 1)
- ARNT2 (aryl hydrocarbon receptor nuclear translocator 2)
- CACNA1I (calcium voltage-gated channel subunit alpha1 I)
- CALU (calumenin)
- CDKN2D (cyclin dependent kinase inhibitor 2D)
- GINS2 (GINS complex subunit 2)
- GRM8 (glutamate metabotropic receptor 8)
- GTF2E2 (general transcription factor IIE subunit 2)
- IL1B (interleukin 1 beta)
- OPRM1 (opioid receptor mu 1)
- VPS28 (VPS28 subunit of ESCRT-I)

Gene list: CPC014 VCAP 6H-BRD-K50140147-10.0
